Organism: Homo sapiens
Source: Enrichr library LINCS L1000 Chem Pert
Set type: genes differentially expressed after treatment with a drug or compound
Resource: https://clue.io/

Up-regulated or higher (44):
- ACSF2 (acyl-CoA synthetase family member 2)
- ADH5 (alcohol dehydrogenase 5 (class III), chi polypeptide)
- ANGEL2 (angel homolog 2)
- ARHGAP33 (Rho GTPase activating protein 33)
- ATP11B (ATPase phospholipid transporting 11B (putative))
- ATP1B1 (ATPase Na+/K+ transporting subunit beta 1)
- BCL2 (BCL2 apoptosis regulator)
- BCR (BCR activator of RhoGEF and GTPase)
- C5 (complement C5)
- CASP8 (caspase 8)
- CCDC30 (coiled-coil domain containing 30)
- CCL25 (C-C motif chemokine ligand 25)
- CDHR1 (cadherin related family member 1)
- CFAP68 (cilia and flagella associated protein 68)
- CROCC (ciliary rootlet coiled-coil, rootletin)
- DBH (dopamine beta-hydroxylase)
- DEFB1 (defensin beta 1)
- DMWD (DM1 locus, WD repeat containing)
- DNAH9 (dynein axonemal heavy chain 9)
- ENSA (endosulfine alpha)
- EPN2 (epsin 2)
- ERG (ETS transcription factor ERG)
- ERLIN1 (ER lipid raft associated 1)
- GDI2 (GDP dissociation inhibitor 2)
- GUF1 (GTP binding elongation factor GUF1)
- HBB (hemoglobin subunit beta)
- HHLA1 (HHLA1 neighbor of OC90)
- IPO9 (importin 9)
- JPT2 (Jupiter microtubule associated homolog 2)
- JUN (Jun proto-oncogene, AP-1 transcription factor subunit)
- KDM4B (lysine demethylase 4B)
- MVB12B (multivesicular body subunit 12B)
- NPR1 (natriuretic peptide receptor 1)
- PCLAF (PCNA clamp associated factor)
- PLXDC1 (plexin domain containing 1)
- PRKAG2 (protein kinase AMP-activated non-catalytic subunit gamma 2)
- PTMA (prothymosin alpha)
- PWP1 (PWP1 homolog, endonuclein)
- RBM15B (RNA binding motif protein 15B)
- RFX1 (regulatory factor X1)
- RGS9 (regulator of G protein signaling 9)
- RPA2 (replication protein A2)
- SQLE (squalene epoxidase)
- ZNF10 (zinc finger protein 10)

Down-regulated or lower (24):
- ALOX5AP (arachidonate 5-lipoxygenase activating protein)
- AMZ2 (archaelysin family metallopeptidase 2)
- ATP2A3 (ATPase sarcoplasmic/endoplasmic reticulum Ca2+ transporting 3)
- BAD (BCL2 associated agonist of cell death)
- BTD (biotinidase)
- CA12 (carbonic anhydrase 12)
- CARTPT (CART prepropeptide)
- CCHCR1 (coiled-coil alpha-helical rod protein 1)
- CDK10 (cyclin dependent kinase 10)
- CENPC (centromere protein C)
- CTAGE11P (CTAGE family member 11, pseudogene)
- DAXX (death domain associated protein)
- DPT (dermatopontin)
- DRD1 (dopamine receptor D1)
- EML3 (EMAP like 3)
- ERBB3 (erb-b2 receptor tyrosine kinase 3)
- FH (fumarate hydratase)
- FN1 (fibronectin 1)
- HADHB (hydroxyacyl-CoA dehydrogenase trifunctional multienzyme complex subunit beta)
- HFE (homeostatic iron regulator)
- KLF3-AS1 (KLF3 antisense RNA 1)
- NRP1 (neuropilin 1)
- NRSN2 (neurensin 2)
- RMC1 (regulator of MON1-CCZ1)

Gene set: CPC006 HEPG2 6H-BRD-K05649647-20.0
